# Snai1 Vegf Stimulus Huvecs GSE111386 1

Organism: Homo sapiens
Source: Enrichr library RNAseq Automatic GEO Signatures Human
Set type: genes differentially expressed between conditions of a GEO RNA-seq study

Up-regulated or higher (250):
ACSL5, ADCY4, SLC44A4, NSUN5, TRAF5, PLTP, UBOX5, DTNA, AGAP12P, P3H2, HLA-E, RGS14, GGT7, S100A9, PSTPIP2, CATSPER1, SEMA7A, WSB2, SELENOM, RABGAP1, XIRP2, ZKSCAN7, LRATD2, TNIP1, RAB24,
AC138969.4, YIPF1, WDR45, TMEM87A, ALDOC, C1QTNF6, C1QTNF1, MAPK13, PIK3IP1, ABCF1, SEMA3G, IFI27L2, ADAM19, RAB7A, AC108938.5, MAGED4, ATP13A2, PTPN7, ATOH8, COL6A2, RNASEL, CRISPLD1, ECHDC1, SRA1, DGKA,
PTGFRN, FURIN, IFNAR2, IL17D, ASB1, PHC1, JAK3, OTUB1, PMM2, DOK5, CD82, ARFIP2, RP11-872D17.8, AC129778.2, EHBP1L1, SLC67A1, EMILIN2, RAB31, SRPRB, LRG1, C1orf74, IL34, COQ10B, ARAP1, KRABD4,
FTL, RBPMS, TBC1D30, CD74, AEBP1, ARHGAP45, TCIM, JUNB, TNFSF10, PLLP, FAM131B, UXS1, KIF5C, CSTB, MRTO4, SIRPA, MYL6B, PFN1P3, PYCARD, DAB2IP, TNRC6C, PTDSS2, NFATC3, FKBP10, JMJD4,
CTSB, LUM, ITM2C, CHST3, MYLK, CTHRC1, SMARCD2, CACNG8, ZDHHC1, LZIC, PIK3CG, STING1, RP11-463D19.2, GPAT4, NQO1, TCEAL7, FAM120B, SERINC5, LIMS4, FBXO33, ACSL1, HTRA1, CEACAM6, BGN, SLC18B1,
FHL3, BNC1, ITSN2, ITGA4, CCND1, SULT1A1, MYO1E, C12orf57, KANK2, STK32B, SYT11, LFNG, ZNF792, GET3, RIMBP3B, SMURF1, FERMT3, SERPINH1, ITPR1, TNFRSF4, CACNA2D4, LIMS3, LGALS8, STARD3, CTSK,
AKR1B1, KDSR, ITGA2, EPHA7, KCND1, HDDC2, PGF, VWA5A, BMS1P2, PTK7, BPNT2, STAT6, BTN2A2, LAMA1, PPA2, HMOX1, HDHD2, VCAN, PLAUR, TNRC6A, SHC1, NSMF, CAPN5, CERKL, GFPT2,
HK2, ADA, CTBP2P8, TOM1, MAP4K2, MMP2, SIK1, CASP8, SLC25A37, CCDC9B, STAT5A, ARMC9, PAQR7, DVL3, USP28, PBXIP1, PRR3, CCDC71, GRPEL2, SERTAD2, IL32, ACTN4, IL4I1, ALAS1, TWF2,
RRS1, POMP, DYRK3, WASHC2A, NEK6, GGCX, SFT2D1, DHRS7, FTH1, XKR8, LINC03124, EFEMP2, RTN2, GRAMD2B, MSL3, SLC39A1, MDFI, RGL1, PTPRN2, EFHD2, FER1L6, ARHGEF16, KLHL6, CBFB, ACSS1,
TMEM208, DYRK4, FAM174B, LAPTM5, CES2, PDXK, FRMD5, RP11-1223D19.1, RNF115, GPR4, JAM2, C6orf120, CLCN5, ZG16B, STIMATE, TRAK2, SH3BP1, PPEF2, COPS7A, NRSN1, UTP25, CYB5R2, SACK1A, GRAP, TRO

Down-regulated or lower (250):
ABCA10, ADA2, ADAM15, ADAMTS18, ADAP2, ADGRG1, AGL, AHNAK, AK4, ANKRD13C, APH1B, ARL6IP1, ARL6IP6, ARMCX2, ASPM, ATF1, ATP2B4, ATP6V0E2, AURKB, B3GNT7, BCAR1, BCAT2, BCKDHB, BCORL1, BICD2,
BIRC5, BRAF, BUB1B, C19orf33, C5orf15, CABLES1, CACNA1B, CAMLG, CASP7, CBLN2, CCDC71L, CCNB1, CCNB2, CDC20, CDC25B, CDCA3, CDCA7L, CDHR2, CDK1, CDK16, CDK5RAP2, CENPF, CENPH, CENPK, CEP128,
CGREF1, CHKB-CPT1B, CHST14, CHTF18, CIT, CKAP2, CLEC14A, CNTRL, COL13A1, COL21A1, CREBRF, CXCL12, DCAF12L1, DDAH1, DENND5B, DEPDC1, DHFR, DHRS11, DIRAS3, DNAAF9, DNAJB4, DNER, DYNLT5, EFCAB13, EHD2,
EIF3CL, EMC6, ENPP4, ENTPD4, ERO1A, FAIM, FAM20C, FGFR4, FGFRL1, FILIP1, FKBP5, FNBP1, FOXO1, FUT4, G3BP2, GABPB1, GANAB, GINS1, GINS4, GIPC2, GP1BB, GPSM2, GRIK5, GXYLT1, H2AZ1,
HABP4, HDAC1, HECTD2, HMCN1, HMGB2, HMGB3, HMMR, ICE2, IQGAP3, ITGB4, ITGBL1, JADE1, KATNBL1, KDM2A, KLF12, KLF6, KLHDC10, KNL1, LCOR, LIMS2, LMNB1, LRCH2, LRRC34, MATCAP2, MBNL1,
MED13L, MEX3A, MMRN1, MPZL2, MXD3, MYBL2, MYORG, MZT1, NAALADL2, NACC2, NCAM2, NCAPD3, NCAPG2, NEDD9, NEURL1B, NFIB, NICN1, NNAT, NOLC1, NR3C2, NSD2, NTN4, NUDT4, NUSAP1, ODAD2,
OIP5, PALM, PAPPA2, PARPBP, PCBD1, PCGF5, PCLAF, PCNX3, PEX11G, PHACTR2, PHF19, PIF1, PIGK, PKP4, PLA2G12A, PLAGL1, PLAGL2, PLD6, PLEKHJ1, PLK4, PM20D2, PPP2R3B, PPP2R5E, PRC1, PRKAA2,
PRKCSH, PRR11, PSD3, PSRC1, PTPN13, PYGO1, QRICH2, RFXAP, RGS11, RHNO1, RNASEH2A, RNF144B, RNF170, RP11-298A10.1, RP11-500M8.7, RUNX1T1, SACK1D, SANBR, SAPCD2, SCN3B, SCN9A, SERPINB9, SKP2, SLC1A4, SLC25A23,
SLC2A4RG, SLC30A1, SLC33A1, SLC5A3, SLFN11, SNX10, SPINT1, SPNS2, SPOCK2, SRPX, SYT1, TBC1D9, TCEA1, TK1, TLCD4, TM7SF2, TMEM245, TMEM267, TMPO, TNFRSF10C, TNFRSF11A, TOP2A, TOP6BL, TPD52, TPM4,
TRIM59, TSEN15, TSPYL1, TUBB3, TWSG1, UBE2C, UCP2, USP32P2, VGLL3, VIPR1, WASF3, WNT9A, YY2, ZBED4, ZDHHC16, ZDHHC18, ZNF100, ZNF257, ZNF626, ZNF678, ZNF702P, ZNF721, ZNF726, ZNF91, ZW10

Study: GSE111386
